Gene list: LJP006 LNCAP 24H-WYE-125132-1.11
Species: Homo sapiens
Database: Enrichr library LINCS L1000 Chem Pert
Set type: genes differentially expressed after treatment with a drug or compound
Resource: https://clue.io/

Up-regulated or higher (132):
- MAGED1 (MAGE family member D1)
- PLEKHA5 (pleckstrin homology domain containing A5)
- TARBP1 (tRNA guanosine 2 -O-methyltransferase TARBP1)
- TMEM63A (transmembrane protein 63A)
- PILRB (paired immunoglobin like type 2 receptor beta)
- NOTCH2NLA (notch 2 N-terminal like A)
- PNMA2 (PNMA family member 2)
- ALG13 (ALG13 UDP-N-acetylglucosaminyltransferase subunit)
- PDLIM5 (PDZ and LIM domain 5)
- FXR1 (FMR1 autosomal homolog 1)
- TRIO (trio Rho guanine nucleotide exchange factor)
- PLCB4 (phospholipase C beta 4)
- BHLHE41 (basic helix-loop-helix family member e41)
- MID1 (midline 1)
- CXCL5 (C-X-C motif chemokine ligand 5)
- GNAI1 (G protein subunit alpha i1)
- FOXN3 (forkhead box N3)
- CADM1 (cell adhesion molecule 1)
- ID4 (inhibitor of DNA binding 4)
- LIMS1 (LIM zinc finger domain containing 1)
- ATMIN (ATM interactor)
- GSPT2 (G1 to S phase transition 2)
- NPIPA1 (nuclear pore complex interacting protein family member A1)
- SECISBP2L (SECIS binding protein 2 like)
- PAPSS2 (3'-phosphoadenosine 5'-phosphosulfate synthase 2)
- P4HTM (prolyl 4-hydroxylase, transmembrane)
- ERBB2 (erb-b2 receptor tyrosine kinase 2)
- IDS (iduronate 2-sulfatase)
- PTN (pleiotrophin)
- JAG1 (jagged canonical Notch ligand 1)
- CDKN1B (cyclin dependent kinase inhibitor 1B)
- COL9A2 (collagen type IX alpha 2 chain)
- ETV1 (ETS variant transcription factor 1)
- PTGIS (prostaglandin I2 synthase)
- VPS13B (vacuolar protein sorting 13 homolog B)
- CD55 (CD55 molecule (Cromer blood group))
- PKD1P1 (polycystin 1, transient receptor potential channel interacting pseudogene 1)
- GCC2 (GRIP and coiled-coil domain containing 2)
- RPL38 (ribosomal protein L38)
- ABCC4 (ATP binding cassette subfamily C member 4 (PEL blood group))
- LAMB2 (laminin subunit beta 2)
- FNDC3B (fibronectin type III domain containing 3B)
- ZNF264 (zinc finger protein 264)
- BICC1 (BicC family RNA binding protein 1)
- ACTG2 (actin gamma 2, smooth muscle)
- DCLK1 (doublecortin like kinase 1)
- IL1R1 (interleukin 1 receptor type 1)
- OSBPL10 (oxysterol binding protein like 10)
- IRS1 (insulin receptor substrate 1)
- JADE2 (jade family PHD finger 2)
- KCNMA1 (potassium calcium-activated channel subfamily M alpha 1)
- ATM (ATM serine/threonine kinase)
- FAM193B (family with sequence similarity 193 member B)
- IGFBP3 (insulin like growth factor binding protein 3)
- TLE1 (TLE family member 1, transcriptional corepressor)
- WNT5A (Wnt family member 5A)
- KDM3A (lysine demethylase 3A)
- HSD17B11 (hydroxysteroid 17-beta dehydrogenase 11)
- NEAT1 (nuclear paraspeckle assembly transcript 1)
- PTEN (phosphatase and tensin homolog)
- GOLGA8B (golgin A8 family member B)
- TWIST1 (twist family bHLH transcription factor 1)
- NPIPB3 (nuclear pore complex interacting protein family member B3)
- MAFF (MAF bZIP transcription factor F)
- GOLGA4 (golgin A4)
- CHI3L1 (chitinase 3 like 1)
- SLC35E1 (solute carrier family 35 member E1)
- SPOCK1 (SPARC (osteonectin), cwcv and kazal like domains proteoglycan 1)
- LAMA3 (laminin subunit alpha 3)
- TIMM9 (translocase of inner mitochondrial membrane 9)
- RGL2 (ral guanine nucleotide dissociation stimulator like 2)
- TM4SF1 (transmembrane 4 L six family member 1)
- MLPH (melanophilin)
- TFPI2 (tissue factor pathway inhibitor 2)
- ZMIZ1 (zinc finger MIZ-type containing 1)
- KRT1 (keratin 1)
- SPINT1 (serine peptidase inhibitor, Kunitz type 1)
- SERINC1 (serine incorporator 1)
- DAPK1 (death associated protein kinase 1)
- STON1 (stonin 1)
- GOLGA8A (golgin A8 family member A)
- GUSBP3 (GUSB pseudogene 3)
- MMP7 (matrix metallopeptidase 7)
- PDZRN3 (PDZ domain containing ring finger 3)
- AMIGO2 (adhesion molecule with Ig like domain 2)
- N4BP2L2 (NEDD4 binding protein 2 like 2)
- TGFBR3 (transforming growth factor beta receptor 3)
- WSB1 (WD repeat and SOCS box containing 1)
- GALC (galactosylceramidase)
- RPS11 (ribosomal protein S11)
- SPATA20 (spermatogenesis associated 20)
- ADAM10 (ADAM metallopeptidase domain 10)
- SYNM (synemin)
- ATP9A (ATPase phospholipid transporting 9A)
- TTC3 (tetratricopeptide repeat domain 3)
- ENC1 (ectodermal-neural cortex 1)
- SLC12A2 (solute carrier family 12 member 2)
- GOLGB1 (golgin B1)
- LAMC2 (laminin subunit gamma 2)
- ZBTB16 (zinc finger and BTB domain containing 16)
- SMYD2 (SET and MYND domain containing 2)
- SEMA3C (semaphorin 3C)
- TUSC3 (tumor suppressor candidate 3)
- PRKD1 (protein kinase D1)
- CIRBP (cold inducible RNA binding protein)
- ENO2 (enolase 2)
- SORL1 (sortilin related receptor 1)
- ENOSF1 (enolase superfamily member 1)
- ABHD2 (abhydrolase domain containing 2, acylglycerol lipase)
- SCUBE2 (signal peptide, CUB domain and EGF like domain containing 2)
- SARAF (store-operated calcium entry associated regulatory factor)
- MTSS1 (MTSS I-BAR domain containing 1)
- ZSCAN18 (zinc finger and SCAN domain containing 18)
- GOLGA8H (golgin A8 family member H)
- BNIP3L (BCL2 interacting protein 3 like)
- LGALS8 (galectin 8)
- CDK19 (cyclin dependent kinase 19)
- SLC25A16 (solute carrier family 25 member 16)
- HLA-DPA1 (major histocompatibility complex, class II, DP alpha 1)
- ASAH1 (N-acylsphingosine amidohydrolase 1)
- ANXA1 (annexin A1)
- PDGFC (platelet derived growth factor C)
- NR4A2 (nuclear receptor subfamily 4 group A member 2)
- ZNF91 (zinc finger protein 91)
- TOMM20 (translocase of outer mitochondrial membrane 20)
- H1-2 (H1.2 linker histone, cluster member)
- IKBKE (inhibitor of nuclear factor kappa B kinase subunit epsilon)
- PCM1 (pericentriolar material 1)
- TNFSF10 (TNF superfamily member 10)
- IRS2 (insulin receptor substrate 2)
- DUSP4 (dual specificity phosphatase 4)
- OGT (O-linked N-acetylglucosamine (GlcNAc) transferase)

Down-regulated or lower (112):
- ACTB (actin beta)
- AOC1 (amine oxidase copper containing 1)
- ASF1B (anti-silencing function 1B histone chaperone)
- ASNS (asparagine synthetase (glutamine-hydrolyzing))
- ATAD2 (ATPase family AAA domain containing 2)
- BACE2 (beta-secretase 2)
- BAG3 (BAG cochaperone 3)
- BIRC5 (baculoviral IAP repeat containing 5)
- CA2 (carbonic anhydrase 2)
- CALML4 (calmodulin like 4)
- CBR1 (carbonyl reductase 1)
- CCNA2 (cyclin A2)
- CCNE2 (cyclin E2)
- CCR2 (C-C motif chemokine receptor 2)
- CDC25A (cell division cycle 25A)
- CDC6 (cell division cycle 6)
- CDCA4 (cell division cycle associated 4)
- CDK2 (cyclin dependent kinase 2)
- CEACAM1 (CEA cell adhesion molecule 1)
- CENPU (centromere protein U)
- CKS2 (CDC28 protein kinase regulatory subunit 2)
- CSTA (cystatin A)
- CXCL9 (C-X-C motif chemokine ligand 9)
- DDIT4 (DNA damage inducible transcript 4)
- DHCR7 (7-dehydrocholesterol reductase)
- DIO1 (iodothyronine deiodinase 1)
- DTL (denticleless E3 ubiquitin protein ligase adapter)
- E2F2 (E2F transcription factor 2)
- EBP (EBP cholestenol delta-isomerase)
- EIF4EBP1 (eukaryotic translation initiation factor 4E binding protein 1)
- ELOVL6 (ELOVL fatty acid elongase 6)
- ENO1 (enolase 1)
- EREG (epiregulin)
- EZH2 (enhancer of zeste 2 polycomb repressive complex 2 subunit)
- FABP1 (fatty acid binding protein 1)
- FEN1 (flap structure-specific endonuclease 1)
- G0S2 (G0/G1 switch 2)
- GARS1 (glycyl-tRNA synthetase 1)
- GINS1 (GINS complex subunit 1)
- GINS2 (GINS complex subunit 2)
- H2AX (H2A.X variant histone)
- H4C3 (H4 clustered histone 3)
- HBB (hemoglobin subunit beta)
- IDH2 (isocitrate dehydrogenase (NADP(+)) 2)
- IDI1 (isopentenyl-diphosphate delta isomerase 1)
- IFI30 (IFI30 lysosomal thiol reductase)
- IGL (immunoglobulin lambda locus)
- INSIG1 (insulin induced gene 1)
- ITGAE (integrin subunit alpha E)
- LMNB1 (lamin B1)
- LRRC59 (leucine rich repeat containing 59)
- LSM4 (LSM4 homolog, U6 small nuclear RNA and mRNA degradation associated)
- LTF (lactotransferrin)
- MCM10 (minichromosome maintenance 10 replication initiation factor)
- MCM2 (minichromosome maintenance complex component 2)
- MCM3 (minichromosome maintenance complex component 3)
- MCM4 (minichromosome maintenance complex component 4)
- MCM5 (minichromosome maintenance complex component 5)
- MCM6 (minichromosome maintenance complex component 6)
- MCM7 (minichromosome maintenance complex component 7)
- MGP (matrix Gla protein)
- MSH6 (mutS homolog 6)
- MYBL2 (MYB proto-oncogene like 2)
- MYCBP (MYC binding protein)
- NAT1 (N-acetyltransferase 1)
- NREP (neuronal regeneration related protein)
- OXA1L (OXA1L mitochondrial inner membrane insertase)
- PCK2 (phosphoenolpyruvate carboxykinase 2, mitochondrial)
- PCLAF (PCNA clamp associated factor)
- PCNA (proliferating cell nuclear antigen)
- PELI1 (pellino E3 ubiquitin protein ligase 1)
- PHGDH (phosphoglycerate dehydrogenase)
- PIK3R3 (phosphoinositide-3-kinase regulatory subunit 3)
- PMAIP1 (phorbol-12-myristate-13-acetate-induced protein 1)
- PNP (purine nucleoside phosphorylase)
- PODXL (podocalyxin like)
- POLE2 (DNA polymerase epsilon 2, accessory subunit)
- PPIF (peptidylprolyl isomerase F)
- PSAT1 (phosphoserine aminotransferase 1)
- PSPH (phosphoserine phosphatase)
- PYCR1 (pyrroline-5-carboxylate reductase 1)
- RFC2 (replication factor C subunit 2)
- RFC3 (replication factor C subunit 3)
- RFC4 (replication factor C subunit 4)
- RFC5 (replication factor C subunit 5)
- RNASEH2A (ribonuclease H2 subunit A)
- RRM2 (ribonucleotide reductase regulatory subunit M2)
- S100A14 (S100 calcium binding protein A14)
- SCD (stearoyl-CoA desaturase)
- SDC1 (syndecan 1)
- SEPHS1 (selenophosphate synthetase 1)
- SERPINA1 (serpin family A member 1)
- SHCBP1 (SHC binding and spindle associated 1)
- SKP2 (S-phase kinase associated protein 2)
- SPATS2L (spermatogenesis associated serine rich 2 like)
- SQLE (squalene epoxidase)
- SSX2IP (SSX family member 2 interacting protein)
- STMN1 (stathmin 1)
- TAGLN2 (transgelin 2)
- TFRC (transferrin receptor)
- TIMELESS (timeless circadian regulator)
- TK1 (thymidine kinase 1)
- TMEM97 (transmembrane protein 97)
- TMPO (thymopoietin)
- TRBC1 (T cell receptor beta constant 1)
- TRIP13 (thyroid hormone receptor interactor 13)
- TUBG1 (tubulin gamma 1)
- TYMS (thymidylate synthetase)
- UNG (uracil DNA glycosylase)
- WARS1 (tryptophanyl-tRNA synthetase 1)
- ZWILCH (zwilch kinetochore protein)
- ZWINT (ZW10 interacting kinetochore protein)
